Organism: Homo sapiens
Source: Enrichr library LINCS L1000 Chem Pert
Set type: genes differentially expressed after treatment with a drug or compound
Resource: https://clue.io/

Up-regulated or higher (158):
PAN2, GULP1, ACTG2, CRISP3, SOX4, PSAP, FOLH1, STX1A, RHOQ, AMIGO2, GREM1, EIF3E, GPNMB, MME, PKIG, GOLGA8A, SNHG32, AHNAK, TPM1, IRS2, MYC, AHNAK2, FOXO4, PPP1R15A, RPL36,
SERINC5, ZNF91, ATM, IDS, FHL1, ABCA1, RPS6KA2, AREG, SAT1, VAT1, CD55, TGIF1, SLC35E2B, DNAJB2, DHRS7, IGF1R, MFAP5, EGFR, TCFL5, GADD45B, NDRG1, GJA1, LBH, FXR1, PTPN12,
GRN, RIOK3, CD24, CTSB, CCNB1IP1, IGBP1, TPP1, GADD45A, JAG1, H2AC25, LAMA3, MAF, EIF2D, ZNF277, SSPN, FTH1, NUPR1, ST6GALNAC2, CBLB, LMOD1, ACKR3, BTG1, INHBA, LAMC2, ADA,
VPS51, MMP1, SERPINB1, GPR137B, RNMT, WDR45, ZMIZ1, LETMD1, ZC3H12A, CIRBP, IL1B, SPON2, PGLS, VPS13C, ANKRD36B, TRIB1, NPIPA1, SEMA3C, KLHL24, PABPC4, RPL22, RARRES1, NPC1, GAB2, QARS,
MAFF, ARL4C, SQSTM1, RAB31, MXI1, BHLHE41, AKAP12, NBR1, RB1CC1, CFD, CTSK, CXCL5, TLE1, IFITM1, RSRP1, EIF3F, CAMLG, IRS1, RGS10, ETHE1, RAB29, MXRA7, PTPRK, BNIP3L, DUSP4,
SPATA20, THBS2, PIK3IP1, ADAMTS1, EIF3G, INPP4B, KRT20, CDK19, HMGA2, TGFB1I1, PLCB4, DUSP22, LGALS3, NCK2, GOLGA8B, RPL31, CTDSP2, HBP1, EIF4B, NAP1L1, TFPI, EIF3H, SOD2, OLFM4, POLR1D,
IMPDH2, NOP53, TFPI2, ANXA4, LXN, NSA2, CCL18, PLEKHA5

Down-regulated or lower (181):
DTL, DBI, MCM5, OIP5, APOBEC3B, CHEK2, SMC4, CKS2, NEK2, EPB41L2, YKT6, SPC25, KIF18B, FOXM1, RANGAP1, RFC3, ASF1B, PBK, DEPDC1, PIMREG, ZWINT, CEP55, CDK2, EIF4E, NPY1R,
AKAP7, KIF14, TTK, SMC1A, ASPM, CCNA2, MYBL2, SDF2L1, CIT, SPAG5, EMP2, SMC2, BUB1, EZH2, GINS3, VRK1, SUV39H1, TRMT5, MCAM, RAD51AP1, KLK11, RACGAP1, NQO1, AQP3, GTSE1,
CYCS, PRKAR2B, SPTSSA, AOC1, POLA2, MYCBP, TPX2, RMI1, LBR, RANBP1, TOP2A, KIF20A, BRCA1, HJURP, PARP2, KIF4A, ADI1, DLGAP5, CDK1, PHGDH, NET1, ENO1, FBXO5, MYBL1, POLE2,
PCLAF, HACD3, USP13, NAT1, BST2, SAR1B, FGFR3, TYMS, CENPA, SLC16A3, MKI67, PCNA, CNN3, PSMD11, STIP1, NRGN, LAMP3, BIRC5, ANP32E, TRIP13, MSMO1, PSMD1, RFC5, GINS1, DNAJC9,
TMPO, IFIT1, CKS1B, TUBG1, MAD2L1, MCM6, PTTG1, PRC1, CDC20, CDC6, MCM4, GINS2, AURKA, LMNB1, CDC7, TECR, EXO1, ACAT2, CCL19, RPA3, HAT1, SCD, TK1, SRSF3, IDI1,
RRM1, DHCR7, PSME2, CDCA8, CDC25A, SUB1, TIMELESS, NDC80, NUSAP1, CCNF, CENPF, SHCBP1, POLR3K, NTRK2, FANCI, CCNB2, STMN1, CPE, DHCR24, SERPINA1, KPNA2, RBX1, FEN1, MCM10, RAD51C,
ESPL1, ELOVL6, NCAPH, KIF11, IFI44, IGLV2-23, ATAD2, BARD1, RRM2, UBE2C, CENPU, LIG1, NEIL3, CDKN3, RTN1, TACC3, DDIT4, INSIG1, KIF23, CKAP2, NCAPG2, EBP, NCAPG, PLK1, CLU,
HMMR, SKP2, CDCA3, HMGCS1, H2AX, UBE2S

Gene list: LJP006 HME1 24H-torin-1-3.33
